Organism: Homo sapiens
Source: Harmonizome dataset Tahoe Therapeutics Tahoe 100M Perturbation Atlas
Set type: drug perturbation
Association: gene-drug perturbation associations by differential expression of gene following drug perturbation
Measurement: gene expression by RNA-seq

Increased expression (100):
- PTGS2 (prostaglandin-endoperoxide synthase 2)
- NDRG1 (N-myc downstream regulated 1)
- P4HB (prolyl 4-hydroxylase subunit beta)
- P4HA1 (prolyl 4-hydroxylase subunit alpha 1)
- GBE1 (1,4-alpha-glucan branching enzyme 1)
- CD109 (CD109 molecule)
- HILPDA (hypoxia inducible lipid droplet associated)
- RBPJ (recombination signal binding protein for immunoglobulin kappa J region)
- FTH1 (ferritin heavy chain 1)
- PLIN2 (perilipin 2)
- FAM13A (family with sequence similarity 13 member A)
- VEGFA (vascular endothelial growth factor A)
- ITGA1 (integrin subunit alpha 1)
- SLC5A3 (solute carrier family 5 member 3)
- MRPS6 (mitochondrial ribosomal protein S6)
- HMGA2 (high mobility group AT-hook 2)
- PTMA (prothymosin alpha)
- SLC2A1 (solute carrier family 2 member 1)
- PHLDA1 (pleckstrin homology like domain family A member 1)
- CXCL8 (C-X-C motif chemokine ligand 8)
- GPRC5A (G protein-coupled receptor class C group 5 member A)
- HSP90B1 (heat shock protein 90 beta family member 1)
- NRG1 (neuregulin 1)
- RNF145 (ring finger protein 145)
- ENO1 (enolase 1)
- UBC (ubiquitin C)
- HMGB3 (high mobility group box 3)
- TMEM165 (transmembrane protein 165)
- STC2 (stanniocalcin 2)
- FOSL1 (FOS like 1, AP-1 transcription factor subunit)
- HDGF (heparin binding growth factor)
- UBA6 (ubiquitin like modifier activating enzyme 6)
- BNIP3L (BCL2 interacting protein 3 like)
- PAG1 (phosphoprotein membrane anchor with glycosphingolipid microdomains 1)
- SUPT5H (SPT5 homolog, DSIF elongation factor subunit)
- PLOD2 (procollagen-lysine,2-oxoglutarate 5-dioxygenase 2)
- SLC25A37 (solute carrier family 25 member 37)
- ZNF292 (zinc finger protein 292)
- PCBP2 (poly(rC) binding protein 2)
- INSIG2 (insulin induced gene 2)
- PER1 (period circadian regulator 1)
- PRELID2 (PRELI domain containing 2)
- SMOX (spermine oxidase)
- SRP54 (signal recognition particle 54)
- ANP32E (acidic nuclear phosphoprotein 32 family member E)
- DDIT4 (DNA damage inducible transcript 4)
- CANX (calnexin)
- SLC2A3 (solute carrier family 2 member 3)
- ZFP36L1 (ZFP36 like 1 zinc finger CCCH-type)
- RUNX2 (RUNX family transcription factor 2)
- SEC23A (SEC23 homolog A, COPII component)
- RAB6A (RAB6A, member RAS oncogene family)
- PDIA4 (protein disulfide isomerase family A member 4)
- BHLHE40 (basic helix-loop-helix family member e40)
- ARID4B (AT-rich interaction domain 4B)
- IGFBP3 (insulin like growth factor binding protein 3)
- ENO2 (enolase 2)
- PDIA6 (protein disulfide isomerase family A member 6)
- SCD (stearoyl-CoA desaturase)
- LIMCH1 (LIM and calponin homology domains 1)
- PKM (pyruvate kinase M1/2)
- RPL4 (ribosomal protein L4)
- PDIA3 (protein disulfide isomerase family A member 3)
- ERO1A (endoplasmic reticulum oxidoreductase 1 alpha)
- LRP5 (LDL receptor related protein 5)
- PGK1 (phosphoglycerate kinase 1)
- PFKFB4 (6-phosphofructo-2-kinase/fructose-2,6-biphosphatase 4)
- ADAM17 (ADAM metallopeptidase domain 17)
- GNPDA1 (glucosamine-6-phosphate deaminase 1)
- SFXN1 (sideroflexin 1)
- CYP1B1 (cytochrome P450 family 1 subfamily B member 1)
- CALR (calreticulin)
- IFI27 (interferon alpha inducible protein 27)
- TPM3 (tropomyosin 3)
- RPL13A (ribosomal protein L13a)
- CCNL1 (cyclin L1)
- SLC6A6 (solute carrier family 6 member 6)
- BSG (basigin (Ok blood group))
- ESYT2 (extended synaptotagmin 2)
- GRB10 (growth factor receptor bound protein 10)
- CD46 (CD46 molecule)
- SFMBT2 (Scm like with four mbt domains 2)
- RIC1 (RIC1 partner of RAB6A GEF complex)
- PPP1R15A (protein phosphatase 1 regulatory subunit 15A)
- HELZ (helicase with zinc finger)
- COPA (coat protein complex I subunit alpha)
- RNF24 (ring finger protein 24)
- IRAK3 (interleukin 1 receptor associated kinase 3)
- FOSL2 (FOS like 2, AP-1 transcription factor subunit)
- FAM20C (FAM20C golgi associated secretory pathway kinase)
- SOD2 (superoxide dismutase 2)
- ATG14 (autophagy related 14)
- BCLAF1 (BCL2 associated transcription factor 1)
- IARS2 (isoleucyl-tRNA synthetase 2, mitochondrial)
- PFN1 (profilin 1)
- FLNB (filamin B)
- CLMN (calmin)
- FAM193B (family with sequence similarity 193 member B)
- APOLD1 (apolipoprotein L domain containing 1)
- PFKP (phosphofructokinase, platelet)

Decreased expression (100):
GAPDH, EXT1, ASPH, SFTPA2, ZSWIM6, ABL2, VCL, ITGA2, HSPA5, CD55, FN1, ATP2B1, NAMPT, TPT1, JMJD1C, SMYD3, TMEM156, CALM2, ANKRD28, SVIL, OSMR, MAP1B, PRRC2C, CRIM1, NIPBL,
MT2A, ELL2, ZC3HAV1, YWHAZ, CLTC, ARL6IP1, BICD1, PLEKHA5, IL6ST, DST, EIF1, LTBP1, AHR, HLA-B, RAB10, TXNRD1, FTL, CSNK1A1, NR3C1, ASH1L, PDE4D, MKLN1, GALNT2, PELI1, MBNL1,
S100A10, STAT1, ARF1, FOXP1, PALLD, RPL38, APP, ASPM, ARIH1, HNRNPH1, NFE2L2, HIVEP2, MAPK8, SPTBN1, GOLT1B, PDLIM5, RPS24, RBM39, RASAL2, CAPN2, FNDC3A, NEK7, DDX5, NTN4, PABPC1,
CPEB4, ACTG1, ATF6, ZNF217, SEPTIN9, SEMA3C, IFI6, NRIP1, ZFAND3, HSPA8, NCOA7, CDH11, KCNQ5, DCBLD2, TRA2A, TFPI2, CEP350, RANBP17, DNM1L, PITPNC1, CENPF, SIK3, CDC42BPA, GPHN, EMP1

Gene set: Regorafenib_SW 900
Regorafenib perturbation in SW 900 cell line (Tahoe Therapeutics)
